Gene list: TUBB3
Species: Homo sapiens
Database: Harmonizome dataset LINCS L1000 CMAP CRISPR Knockout Consensus Signatures
Description: tubulin, beta 3 class III. This gene encodes a class III member of the beta tubulin protein family. Beta tubulins are one of two core protein families (alpha and beta tubulins) that heterodimerize and assemble to form microtubules. This protein is primarily expressed in neurons and may be involved in neurogenesis and axon guidance and maintenance. Mutations in this gene are the cause of congenital fibrosis of the extraocular muscles type 3. Alternate splicing results in multiple transcript variants. A pseudogene of this gene is found on chromosome 6. [provided by RefSeq, Oct 2010] (NCBI Entrez Gene Database, 10381)
Link: https://ncbi.nlm.nih.gov/gene/10381
Set type: gene perturbation
Association: gene-gene associations by differential expression of gene A following perturbation of gene B
Measurement: gene expression by L1000 assay

Increased expression (249):
MGP, SPINK1, SPINK2, CRYBG1, BEX1, RPS4Y1, ACSL1, FHL1, ETFB, GPC3, CRK, POLR2D, MGLL, ALB, GPX3, SC5D, SLIT2, SIRT3, APOB, HOPX, RNF128, FADS3, APOA1, NEFM, CHRDL1,
TNC, KCTD12, RASA4, KCNJ16, MFAP4, CIAO3, A2M, ACTG2, ORM1, CDCA4, SORL1, TENM3, ADI1, LPCAT1, HSPB8, ZMAT3, AZGP1, CHEK1, CTSA, IGFBP5, PTGER4, C7, SFTPC, FRS2, BHMT2,
MET, GSN, S100A10, SMCO4, MYH11, DHRS2, BCAT1, AMDHD2, PBX3, ZBTB16, CDV3, FMO2, TUBB2B, PTN, EPS8L2, PMM2, FGG, ACAA1, CEBPA, APOC3, LMO3, IFRD2, DHDDS, NFATC3, ACTA2,
FKBP5, VWF, CRYAB, HLA-DPA1, EIF5B, EPCAM, MEN1, EEF1A2, ZKSCAN1, KANK1, CNN1, LPP, PABPC3, AK4, CYP1B1, PLK1, IFI44L, OSMR, CDA, CRABP2, NKX2-1, GABRE, CITED2, UBE2G2, IKZF1,
ZNF430, TM4SF4, PNMA1, CPE, PPP2R5E, JAK1, STK39, STK26, APOA2, LGALS3BP, CBX6, RPL10, ZNF91, MAFB, DUSP1, SKAP2, RBM3, CHI3L1, HSD17B2, LRRFIP1, AREG, SNAP25, ITGA7, PCP4, GOLGA8A,
KRT7, NEFH, ELN, VTCN1, SYNM, ANGPT1, RBMS1, ACD, GPX4, TMEM43, TUBB2A, IGFBP6, NAV2, ARTN, ADD3, CALCA, ATP1A1, DDR2, DSP, PROM1, TNPO3, VTN, TENT5A, SH3BGRL, HACD3,
FOXE1, MYBL2, CCL4, EHHADH, TSPYL5, KLF6, CTSG, TMT1A, PDZK1, CTSE, AFP, DES, SLC7A6, CD52, FNBP1, DMTF1, HACD2, ACAA2, TICAM1, NEAT1, GLG1, PEG3, MGAT4B, ERAP2, TFF2,
SFTPA2, MGST3, C14orf132, FBP1, ZNF512B, YIPF5, RBM34, SHMT1, BAMBI, MBD2, SRPX, POU5F1P3, TGFBR2, JAG2, AKIRIN1, NIP7, COL14A1, ADIPOQ, PCSK1N, IGLL1, RSL1D1, COL4A3, ASPH, EXO1, AOC3,
TTC39A, MEF2C, PEBP1, FAM110B, LAMP1, SDC4, AMBP, PRPSAP1, IGF2BP3, E2F2, MCM10, NTAN1, GLS, PFKP, GRK2, MAP1B, SERPINA1, FLNA, LGALS4, GINS4, HSPA1A, PPP1R1A, CRABP1, TMEM135, PTGIS,
MELK, MKI67, CGA, AHCYL1, AKR1C2, ARPC1A, RPS27L, IREB2, BRD4, TARP, ESRP2, RHOF, HAUS7, UBE2Q1, SS18, PDXDC1, DPEP1, HNMT, KRT15, ATAD2, ISG15, RAB8A, FAM120A, SKA1

Decreased expression (249):
AQP3, MNAT1, SLC44A4, MAGEA3, CNPY3, XIC, MLF1, PLAT, NUSAP1, CA12, MMP11, SIK1, LAMP5, CXCL8, TNNT1, AGR2, GJA1, AXL, CASP10, SRGN, TPPP3, CSTA, SAT1, TCIM, MLPH,
ARPP19, SLC25A46, DNAJC12, PCNA, RIN2, FCGBP, TGFB1I1, TMEM158, CRIP1, TFF3, FXYD3, HSPA2, AMIGO2, ALDH3A1, NFKBIE, HBB, TGFBI, CD9, NTS, UGCG, GALC, CTSK, NNMT, LTF, RNASE1,
PRAME, APOC1, CLIC5, TMEM45A, KRT6A, AGTR1, CPB1, SPON2, WFDC2, BANK1, S100A7, S100A9, MSMB, LEF1, LPAR1, SCGB2A1, HBD, OLFML2A, MT1F, UCP2, MUC5B, COL6A1, ABCG1, EMID1, VEGFA,
LAPTM4B, TNFAIP2, ALOX5, NAT1, ARHGAP26, DRC9, MMP10, P4HA1, PLAUR, H1-2, COL4A5, SNRPB, MUC16, ATP2B1, ECI2, RELB, HEY1, GPRC5A, IFITM1, PPP1R15A, STAP2, CDKN2C, ACP5, ZBTB18, MSX1,
PBX1, VCAM1, EMX2, FCER1G, RASSF2, CELSR1, CLCA4, TLK2, KRT13, SERPINF1, PUDP, SLC27A2, COL6A2, MMD, SPRY4, ZNF586, KRT5, CARMIL1, SLC47A1, CHN2, CA2, OTULINL, TMEM231, CEACAM5, LCN2,
LAMC2, FLOT1, PLPPR1, SNCAIP, RAB38, SELENBP1, CAPN3, NGDN, PYCARD, SFN, POLE2, ACSM3, LRRC17, UGDH, MOCOS, MAPK6, TSPAN1, EHF, ZNF331, NAMPT, S100A8, IL20RA, PLXNC1, GBE1, PPM1H,
CXCL5, ZCCHC10, TBC1D9, IFITM3, LBH, PGAP4, SRP54, NKX3-1, HOMER2, LXN, CD55, TM6SF1, TNFAIP3, PCSK6, SRC, HMGB2, ESR1, TMSB15A, ZFAND6, PI3, PIGA, CDC42, BCHE, SLC38A6, COG2,
ASB9, ARF3, CFAP45, SH3BGR, PLPP2, MT1G, ELOVL5, EFHC1, TBC1D15, DOCK4, BID, GPM6A, KCNJ2, SLC22A4, CSRP3, FCGRT, FBN2, ADH5, NELL2, ITM2C, ENTPD3, LRRC31, MCUB, SPOCK2, ITPRID2,
LGALS1, NLRP2, BIRC2, GPX1, DNALI1, ADORA2B, NR4A1, TSPAN6, APOBEC3G, MAP7, NEDD9, SSX2IP, AHSP, TCN1, HLA-DMB, AMMECR1, SPA17, KCNS3, CLCN3, KRT81, LPXN, BAZ2B, LY86, DENND2B, DNAJB9,
IRF6, DYNC2H1, PKIG, NXT1, S100P, SSX1, SHROOM2, ARID4A, SLPI, LYPD3, INSL3, RNF167, ENO3, TRIB2, RNASE6, KLK6, DNAI7, CTSH, TSNAX, PRKCQ, NVL, BLVRB, TCF12, COL5A2
